Organism: Homo sapiens
Source: Enrichr library Sciplex Drug Perturbation Signatures 2025
Set type: genes differentially expressed after treatment with a drug or compound
Resource: https://jaspar.elixir.no/

Up-regulated or higher (500):
MKNK2, EEF2, DLG5, RNF103-CHMP3, TYW1, SYT1, ARHGAP42, GRIN2B, SNX6, CDK8, CPSF1, TMEM123, CFDP1, PABPC1, PAWR, DGKG, GTF3C1, EIF3H, TMEM135, HSPA1A, PACS1, INTS1, B4GALT5, NAA50, GXYLT1,
TACC2, ESYT2, PACSIN2, TXNRD1, SBNO1, ABCC4, PHGDH, FBXW8, RPL37A, FBXO36, HERC2, PSPH, CCT3, FAM20B, SLMAP, ZKSCAN1, RNF216, NEB, RPLP1, WBP1L, CACNB2, SKIC3, GLIS3, ACTR2, DIS3L,
GOLGB1, RHPN2, WDR26, AREG, RPL27, RNF19A, PSME4, SKP1, ACTN4, CEP170, KIAA1549, CHORDC1, MBOAT7, RAB10, CLU, GPBP1, EIF5B, CPEB2, ZDHHC9, ASTN2, FDXR, UBN2, ZBTB7A, NEDD4L, RPS18,
SRPK1, TOB1, FGD6, RACK1, RARB, HCFC1, NEBL, UBTF, FKBP4, NOP2, KPNA3, CCT7, TMTC3, CNKSR3, ETNK1, SIK3, C1S, MLXIP, PSMD11, NPM1, IL6ST, NCLN, COBL, PRDX5, NBEA,
CHSY1, HNRNPU, SYNJ2BP, ASAP1, RPS19, HDLBP, ECPAS, RPL18, SLK, MTDH, NUCB1, HSPD1, CAPRIN1, UBC, RPL19, OPHN1, TUFM, KDELR1, TM4SF4, NPEPPS, VDAC2, GALM, RPS14, NEO1, ITSN1,
HSP90AB1, PLCE1, MDM2, RBFOX2, HSPB1, HMGCR, SLC38A6, AP2A2, TMEM41B, GRAMD1B, MAN2A1, CSE1L, ARHGAP21, NIBAN2, HECW1, SLC7A7, GCLM, PPP1CC, FANCL, STX8, SRRM2, KATNBL1, MYO10, NAMPT, TLN1,
RPS3, UCHL1, LRRFIP1, UBE2H, FLNB, FLNA, RRBP1, NR2F2, JUP, BRI3BP, HERC4, MRPL13, FAT1, ROCK2, ATP1B3, CXXC1, SLC3A2, TANC2, KTN1, KRT18, IGF1R, FLVCR1, JADE2, MKLN1, TFDP2,
C1QTNF6, VEZF1, ZSWIM6, RPS24, RPS23, HECTD1, TOR1AIP2, SLC7A5, AKR1C1, RPLP2, AK4, TRIM56, SQLE, USP47, PTPN11, CD2AP, PSMB7, ERBIN, GOLGA2, RPL13A, GPC6, SEC24B, RPL39, HACD3, MCMBP,
CSTPP1, UBE2E3, KHSRP, RPL5, HSP90AA1, USP9X, GPHN, PLOD1, KCMF1, KDM6A, ABCC2, DCAF12, CYP4F3, BCAS1, SEPTIN9, FRYL, MUC5AC, RPL30, CUX1, JPT2, HSPA4, CCDC12, RPL32, HMOX1, ZNF638,
EIF3A, EIF2AK4, AFTPH, HIP1, ADGRA3, ABCC1, LRPPRC, NSMAF, PCDHB16, ST13, LPIN1, NPRL3, IMMP2L, SPINT2, MRRF, STX16, RPL37, MTCL2, JAK1, RPSA, PANK2, IDH1, RBFOX3, NANS, UVRAG,
ABHD2, AP1G1, LMNA, COX7C, HDAC4, MEF2A, C1RL, BLVRB, CMIP, FEZ2, MBNL1, ZNF195, TSKU, VCP, FTO, GCNT2, CDKL5, SRGN, BRD4, VPS13A, NOP53, SNF8, ZFYVE9, FDFT1, AFG2A,
TKT, CDK12, PTOV1, CTSB, ARMH3, NRCAM, MAP7, N4BP2L2, RPL12, RSRC1, GULP1, ZC3HAV1, PIGT, PTPRJ, EIF2B3, FDPS, HGD, PAPOLA, ABHD3, NFATC3, IARS1, DSG2, CWF19L1, COX5B, AHCY,
METAP2, LRRC40, DFFA, HAUS6, CDC42EP4, RBBP6, PTGES3, RBPMS, SOS2, RRP7A, KRT8, PRRC2B, TPR, CDR2, HORMAD1, ANXA2, DCAF6, ANKRD33B, PPP1R12B, PDE10A, HMGCS1, DHCR7, CRIM1, RPS12, RPS11,
DDOST, SLC41A2, UTP20, CPPED1, HECTD4, ACTG1, CPEB4, TGFBI, RGS20, LURAP1L, MED13L, PTPRK, PIR, LRRC23, NFE2L2, LARGE1, RPL23, SCARA5, RPS5, RCOR1, COX6A1, PHLPP1, TMEM120B, PRKAG2, STK24,
CHD4, DHX9, ZBTB20, PDGFD, SFTPA2, FHIP2A, ANXA8L1, RPL29, APTX, RPS9, NAP1L1, HMGB1, MYLK, SETD5, PILRB, RPS21, CHD3, ZFC3H1, SYNE2, BAX, FBXO21, RBM47, HEATR1, NOTCH3, RPL31,
ELAVL1, NXPE3, ILKAP, COXFA4, TRPM7, LHFPL2, SIL1, HP1BP3, RPL3, BAZ1B, RMND5A, KAT6B, GOT2, USP48, RRP36, IFT54, GMDS, HUWE1, MCFD2, UIMC1, EIF3I, RPS29, MIS18BP1, SULT2B1, SPATS2L,
AHCYL2, KCTD3, SLC27A4, RPS6, RPS2, ELOVL5, RPL23A, BLTP2, ATP5MC2, EBF1, INVS, BRWD1, SNX5, GLG1, CA12, TNS3, CDK6, CLIP1, RPL15, AHSA1, MUSK, HSPA8, CELSR1, MGST1, DYNC1H1,
PTGR1, RPS16, GSK3B, AVL9, RSL1D1, RPL34, ACACA, PIGL, SH3KBP1, CTNNA1, DHX37, ZFAND3, ARID1B, GPAT3, PARD3, GPR75-ASB3, USO1, STIP1, PRRC2C, MEGF9, YME1L1, FOXK1, SSR4, HSPE1, RABGAP1L,
EXOC4, ABHD12, VAV3, ARRB1, PPP6R3, HSPH1, STAT3, TEAD1, IFFO2, FLII, LARS1, GGA2, MSI2, RPS4X, KIF21A, NRDC, SLC47A1, GCLC, UBR2, UBAP2, TBL1X, RPL35A, GBE1, APPL2, ZNF644,
MPRIP, RPS7, CCDC138, TM4SF20, SETD2, MAVS, NAA25, AKAP13, ZFHX3, TBC1D14, FBXL5, RPS8, IPO7, ANKRD11, AUP1, YES1, ZFR, TTC7A, RPL27A, DNAJC13, STARD7, FHIT, TMEM87B, CALM1, RPLP0

Down-regulated or lower (500):
AARS1, ABCC3, ABLIM1, ABR, ABTB2, ACBD3, ACSL3, ADAMTS10, AGAP1, AGO2, AGR2, AHNAK, AHNAK2, AKAP10, AKR1B10, AKR1C2, AKR1C3, AKT3, ALDH1A1, ALDH2, ALDH3A1, ANK3, ANKH, ANKIB1, ANTXR1,
ANXA4, AOPEP, APBB2, APP, ARHGAP18, ARHGAP26, ARHGDIA, ARHGEF28, ARID1A, ARSD, ASXL1, ATL2, ATP5F1E, ATXN3, AVPI1, BCAS3, BCL2L1, BHLHE40, BICC1, BMERB1, BMPR1B, BMPR2, BPTF, BRCA1, BRIP1,
C5, CACNA1D, CACNA2D1, CADM1, CADM2, CAMK1D, CAPNS1, CAPZB, CBL, CBX3, CCDC88A, CD151, CDC27, CDC42SE2, CEACAM6, CEP192, CEP89, CERS6, CFH, CHCHD3, CHKA, CHST11, CKAP4, CLDN2, CNOT10,
CNTLN, CNTN1, CNTNAP3, CNTNAP3B, COL18A1, COX8A, CP, CREM, CUEDC1, CYB5B, CYP24A1, CYRIB, CYTH3, DARS1, DCBLD2, DCLK2, DDX46, DEK, DENND5A, DGKH, DHDDS, DHRS3, DHTKD1, DIAPH2, DIAPH3,
DKK1, DLG1, DNA2, DNAAF9, DNMBP, DOCK4, DSTN, DTL, DUSP4, ECT2, EDARADD, EDN1, EFNA5, EFTUD2, EGLN1, EHBP1, EIF2AK1, EIF4G1, EIF4G3, ELF2, ELF3, ELOF1, EML4, ENO1, ENOSF1,
EPB41L1, EPB41L4A, EPC1, ERC2, ERO1A, ERRFI1, ETFA, ETHE1, ETV6, EXT1, EZH2, EZR, FAF1, FAF2, FAM107B, FAM222B, FANCA, FARS2, FBL, FBXL2, FBXL20, FBXO11, FCGBP, FCHSD2, FER,
FGF13, FGFR1, FILIP1, FKBP5, FN1, FNDC3B, FOSL1, FRMD5, FTH1, FTL, FXYD5, GALNT10, GIPC1, GJD3, GLI2, GNAI3, GNB1, GNG12, GPCPD1, GPX2, GRAMD1A, GRIN2D, GTF2IRD1, H1-10, H2AZ2,
H4C3, HDAC7, HDGFL3, HELLS, HELZ, HIBADH, HIF1A, HIPK2, HNRNPD, HOMER2, HSP90B1, HSPA5, IER3, IGF2BP2, IGSF11, INPP4B, IPO9, IQGAP1, ITGA3, ITGA6, ITGB1, ITGB4, ITPRID2, JMJD1C, KANSL1,
KCNT2, KCTD1, KIF13B, KIF5B, KIFC3, KIRREL1, KLF7, KLHL22, KMT2E, KNTC1, KRT7, KRT81, KYNU, LDHA, LIMCH1, LIMD1, LITAF, LMBR1, LPGAT1, LRMDA, LRP10, LRP11, LRP12, LRP5, LTAP1,
LTBR, LUC7L, MAML3, MAST4, MBTD1, MCU, MELK, MIA2, MICU1, MKI67, MLPH, MORC4, MORF4L1, MPG, MPHOSPH9, MRTFA, MTHFD1L, MTUS1, MYADM, MYH10, MYO1D, MYO1E, MYO5A, MYO5C, NARS2,
NCEH1, NCOA1, NCOA3, NCOA6, NCOA7, NCOR1, NDUFAF6, NEDD4, NF1, NFAT5, NFATC2IP, NFIA, NFIB, NHSL1, NOP58, NPAS2, NPLOC4, NR1D2, NR4A1, NRAS, NRG1, NRP1, NSD2, NSMCE2, NTN4,
NUCKS1, NUP62, OGA, OPA3, ORAI2, OSBPL10, OSGIN2, OSMR, P4HB, PAFAH1B1, PALS1, PAPPA, PAQR5, PARD3B, PDE4B, PDE4D, PDE8A, PDIA3, PDIA4, PDIA6, PDLIM5, PDXK, PDZD2, PDZD8, PEAK1,
PERP, PFN1, PHF12, PHF21A, PIAS1, PKM, PLA2G4A, PLAUR, PLCB1, PLCB4, PLD5, PLEC, PLEKHA5, PLEKHG2, PLEKHH2, PLSCR1, PM20D1, PMEPA1, POC1B, PON2, POTEF, PPARG, PPIB, PPP1R21, PPP3CA,
PPP5C, PRAG1, PRKCA, PRKCE, PRKCSH, PRKD2, PRKDC, PRXL2A, PSD3, PSME3IP1, PTBP3, PTGS2, PTK2, PTMA, PTPN12, PTPN3, PTPN4, PTPRA, PTPRM, PTRH2, R3HDM2, RAB1A, RAD21, RAD51B, RAI1,
RALGAPA2, RAP1GAP2, RBBP8, RBL1, RBM39, RETREG3, RFX2, RGS17, RHEB, RHOA, RIN2, RNF115, RNF213, ROBO1, RORA, RPH3AL, RPS6KB1, RRM2, RSPO3, RUFY1, S100A4, S100A6, SAMD4A, SATB2, SBF2,
SCMH1, SEC63, SERINC5, SERPINE1, SETBP1, SH3D19, SH3PXD2A, SH3RF1, SH3RF2, SHANK2, SHLD1, SIN3A, SIPA1L3, SKA2, SKIL, SLC12A2, SLC20A2, SLC23A1, SLC25A37, SLC2A13, SLC2A3, SLC35B4, SLC35F3, SLC38A1, SLC38A2,
SLC4A7, SLCO3A1, SMAD3, SMC4, SMIM14, SMOX, SND1, SOCS6, SP3, SPPL2A, SPRED1, SPTBN1, SQSTM1, SSH2, SSRP1, STK39, STXBP5, TACC1, TAF3, TASOR2, TBC1D8, TBCD, TCERG1, TCF25, TFPI,
TGFBR3, THADA, THSD4, THSD7A, TK1, TLK2, TMBIM6, TMC5, TMCC1, TMED10, TMEM87A, TMSB10, TNFRSF1A, TNPO1, TNPO3, TNRC18, TOM1L1, TOM1L2, TOP2A, TP53, TPI1, TPM1, TPM4, TRA2A, TRA2B,
TRIM9, TRIO, TSEN2, TSG101, TSPAN14, TTC17, TTC28, TUBGCP5, UACA, UBASH3B, UBE2D2, UBE4A, UBL4A, UBR5, UBXN4, UNC13A, UNK, USP22, USP32, USP36, UTRN, VAC14, VASP, VCAN, VCL,
VIM, VMP1, VPS51, WARS1, WDR20, WDR43, WIPF1, WIPF2, WWOX, WWP1, WWTR1, XPO1, XPR1, XRCC5, YAP1, YWHAE, YWHAQ, YWHAZ, ZFP36L2, ZMYND8, ZNF346, ZNF367, ZNF609, ZNRF3, ZZEF1

Gene set: A549 LUMINESPIB 100NM 24H
